Organism: Homo sapiens
Source: Harmonizome dataset Tahoe Therapeutics Tahoe 100M Perturbation Atlas
Set type: drug perturbation
Association: gene-drug perturbation associations by differential expression of gene following drug perturbation
Measurement: gene expression by RNA-seq

Increased expression (100):
- TPT1 (tumor protein, translationally-controlled 1)
- PABPC1 (poly(A) binding protein cytoplasmic 1)
- GAPDH (glyceraldehyde-3-phosphate dehydrogenase)
- RPS3 (ribosomal protein S3)
- RPS6 (ribosomal protein S6)
- HSP90AB1 (heat shock protein 90 alpha family class B member 1)
- HSP90AA1 (heat shock protein 90 alpha family class A member 1)
- LAMB3 (laminin subunit beta 3)
- FTH1 (ferritin heavy chain 1)
- RACK1 (receptor for activated C kinase 1)
- B2M (beta-2-microglobulin)
- G0S2 (G0/G1 switch 2)
- RPL37A (ribosomal protein L37a)
- EIF1 (eukaryotic translation initiation factor 1)
- RPS8 (ribosomal protein S8)
- HSP90B1 (heat shock protein 90 beta family member 1)
- PTMA (prothymosin alpha)
- RPS29 (ribosomal protein S29)
- RPS12 (ribosomal protein S12)
- ANXA2 (annexin A2)
- LDHA (lactate dehydrogenase A)
- RPS19 (ribosomal protein S19)
- NDRG1 (N-myc downstream regulated 1)
- SQSTM1 (sequestosome 1)
- RPL12 (ribosomal protein L12)
- RPL35A (ribosomal protein L35a)
- RPS13 (ribosomal protein S13)
- HNRNPH1 (heterogeneous nuclear ribonucleoprotein H1)
- RPS17 (ribosomal protein S17)
- RPL19 (ribosomal protein L19)
- RPL23 (ribosomal protein L23)
- RPL36 (ribosomal protein L36)
- RPS23 (ribosomal protein S23)
- EMP1 (epithelial membrane protein 1)
- RPL26 (ribosomal protein L26)
- KRT18 (keratin 18)
- RPL11 (ribosomal protein L11)
- MYO6 (myosin VI)
- CANX (calnexin)
- RPL32 (ribosomal protein L32)
- RPS15 (ribosomal protein S15)
- CALR (calreticulin)
- EZR (ezrin)
- RPL31 (ribosomal protein L31)
- VEGFA (vascular endothelial growth factor A)
- HLA-B (major histocompatibility complex, class I, B)
- TMSB10 (thymosin beta 10)
- RPS27A (ribosomal protein S27a)
- PRRC2C (proline rich coiled-coil 2C)
- APLP2 (amyloid beta precursor like protein 2)
- GOLGB1 (golgin B1)
- TXNIP (thioredoxin interacting protein)
- RPL37 (ribosomal protein L37)
- TPI1 (triosephosphate isomerase 1)
- HMGA1 (high mobility group AT-hook 1)
- EEF2 (eukaryotic translation elongation factor 2)
- RPL28 (ribosomal protein L28)
- NFKBIA (NFKB inhibitor alpha)
- RPL8 (ribosomal protein L8)
- KTN1 (kinectin 1)
- RPL9 (ribosomal protein L9)
- PLAU (plasminogen activator, urokinase)
- RPS24 (ribosomal protein S24)
- RPS25 (ribosomal protein S25)
- GOLGA4 (golgin A4)
- LOC102724023 (glutamine amidotransferase class 1 domain containing 3B)
- RAB7A (RAB7A, member RAS oncogene family)
- ITGA2 (integrin subunit alpha 2)
- NAP1L1 (nucleosome assembly protein 1 like 1)
- BRD2 (bromodomain containing 2)
- IRS2 (insulin receptor substrate 2)
- FTL (ferritin light chain)
- RPL7A (ribosomal protein L7a)
- ACTG1 (actin gamma 1)
- INTS6 (integrator complex subunit 6)
- AKAP9 (A-kinase anchoring protein 9)
- NPM1 (nucleophosmin 1)
- DSCAM (DS cell adhesion molecule)
- YBX1 (Y-box binding protein 1)
- CD44 (CD44 molecule (IN blood group))
- ENO1 (enolase 1)
- HLA-A (major histocompatibility complex, class I, A)
- MYH9 (myosin heavy chain 9)
- KRT17 (keratin 17)
- RPS5 (ribosomal protein S5)
- NACA (nascent polypeptide associated complex subunit alpha)
- RPS10 (ribosomal protein S10)
- TRIO (trio Rho guanine nucleotide exchange factor)
- KRT7 (keratin 7)
- TMF1 (TATA element modulatory factor 1)
- CALM1 (calmodulin 1)
- RPS11 (ribosomal protein S11)
- VIM (vimentin)
- SRRM2 (serine/arginine repetitive matrix 2)
- AKAP12 (A-kinase anchoring protein 12)
- P4HA1 (prolyl 4-hydroxylase subunit alpha 1)
- PLK2 (polo like kinase 2)
- LUC7L3 (LUC7 like 3 pre-mRNA splicing factor)
- CALM2 (calmodulin 2)
- UBC (ubiquitin C)

Decreased expression (100):
- MUC4 (mucin 4, cell surface associated)
- LAMA4 (laminin subunit alpha 4)
- PARP14 (poly(ADP-ribose) polymerase family member 14)
- OSMR (oncostatin M receptor)
- EFNA5 (ephrin A5)
- TNFAIP3 (TNF alpha induced protein 3)
- TNF (tumor necrosis factor)
- MX2 (MX dynamin like GTPase 2)
- B4GALT5 (beta-1,4-galactosyltransferase 5)
- CD55 (CD55 molecule (Cromer blood group))
- RIMKLB (ribosomal modification protein rimK like family member B)
- TC2N (tandem C2 domains, nuclear)
- SMOC1 (SPARC related modular calcium binding 1)
- WARS1 (tryptophanyl-tRNA synthetase 1)
- ACTN4 (actinin alpha 4)
- PLSCR1 (phospholipid scramblase 1)
- F3 (coagulation factor III, tissue factor)
- RIGI (RNA sensor RIG-I)
- EPSTI1 (epithelial stromal interaction 1)
- SLCO3A1 (solute carrier organic anion transporter family member 3A1)
- MYO1E (myosin IE)
- PLAT (plasminogen activator, tissue type)
- STS (steroid sulfatase)
- LATS2 (large tumor suppressor kinase 2)
- C3 (complement C3)
- OXSR1 (oxidative stress responsive kinase 1)
- SULF2 (sulfatase 2)
- RNF213 (ring finger protein 213)
- DPYD (dihydropyrimidine dehydrogenase)
- MAML2 (mastermind like transcriptional coactivator 2)
- RSAD2 (radical S-adenosyl methionine domain containing 2)
- ETV6 (ETS variant transcription factor 6)
- C6orf132 (chromosome 6 open reading frame 132)
- TNFSF10 (TNF superfamily member 10)
- KIF13B (kinesin family member 13B)
- FBXO34 (F-box protein 34)
- RBM47 (RNA binding motif protein 47)
- PITPNC1 (phosphatidylinositol transfer protein cytoplasmic 1)
- ZBTB20 (zinc finger and BTB domain containing 20)
- RAD51B (RAD51 paralog B)
- ZC3HAV1 (zinc finger CCCH-type containing, antiviral 1)
- DDX60L (DExD/H-box 60 like)
- TAS2R14 (taste 2 receptor member 14)
- IQCJ-SCHIP1 (IQCJ-SCHIP1 readthrough)
- FCHSD2 (FCH and double SH3 domains 2)
- PLAUR (plasminogen activator, urokinase receptor)
- RAB10 (RAB10, member RAS oncogene family)
- CTSD (cathepsin D)
- BCAR3 (BCAR3 adaptor protein, NSP family member)
- ABCC3 (ATP binding cassette subfamily C member 3)
- TGM2 (transglutaminase 2)
- ANK3 (ankyrin 3)
- PLPP3 (phospholipid phosphatase 3)
- SAMD12 (sterile alpha motif domain containing 12)
- B4GALT1 (beta-1,4-galactosyltransferase 1)
- FOXO1 (forkhead box O1)
- LY6E (lymphocyte antigen 6 family member E)
- FN1 (fibronectin 1)
- HERC6 (HECT and RLD domain containing E3 ubiquitin protein ligase family member 6)
- PNPT1 (polyribonucleotide nucleotidyltransferase 1)
- OSBPL3 (oxysterol binding protein like 3)
- SLC16A3 (solute carrier family 16 member 3)
- PLEKHA5 (pleckstrin homology domain containing A5)
- WWC1 (WW and C2 domain containing 1)
- TAPBP (TAP binding protein)
- NRP1 (neuropilin 1)
- TGFA (transforming growth factor alpha)
- LMO7 (LIM domain 7)
- IMMP2L (inner mitochondrial membrane peptidase subunit 2)
- PICALM (phosphatidylinositol binding clathrin assembly protein)
- RAB31 (RAB31, member RAS oncogene family)
- NT5C2 (5'-nucleotidase, cytosolic II)
- AGAP1 (ArfGAP with GTPase domain, ankyrin repeat and PH domain 1)
- TNS4 (tensin 4)
- VCL (vinculin)
- SORBS2 (sorbin and SH3 domain containing 2)
- MT1X (metallothionein 1X)
- CCDC91 (coiled-coil domain containing 91)
- BMPR2 (bone morphogenetic protein receptor type 2)
- PBX1 (PBX homeobox 1)
- ETNK1 (ethanolamine kinase 1)
- CDH15 (cadherin 15)
- IL1RAP (interleukin 1 receptor accessory protein)
- ASS1 (argininosuccinate synthase 1)
- PARP8 (poly(ADP-ribose) polymerase family member 8)
- ZC3H12C (zinc finger CCCH-type containing 12C)
- USP18 (ubiquitin specific peptidase 18)
- PLAC8 (placenta associated 8)
- SAMHD1 (SAM and HD domain containing deoxynucleoside triphosphate triphosphohydrolase 1)
- PELI2 (pellino E3 ubiquitin protein ligase family member 2)
- S100A4 (S100 calcium binding protein A4)
- PCDH7 (protocadherin 7)
- YWHAZ (tyrosine 3-monooxygenase/tryptophan 5-monooxygenase activation protein zeta)
- TNRC18 (trinucleotide repeat containing 18)
- PHLDB2 (pleckstrin homology like domain family B member 2)
- CLIC5 (CLIC family member 5)
- GNB1 (G protein subunit beta 1)
- STAT1 (signal transducer and activator of transcription 1)
- SCD (stearoyl-CoA desaturase)
- CMPK2 (cytidine/uridine monophosphate kinase 2)

Gene set: TAK-901_Panc 03.27
TAK-901 perturbation in Panc 03.27 cell line (Tahoe Therapeutics)
